Insoluble Proteins Decreased In Brain Of 12 Wk R6/2 Mice Vs WT PMID29166617
Homo sapiens, Enrichr library HDSigDB Human 2021

Study: PMID:29166617
Set type: gene signatures collected for Huntington's disease research
Resource: https://www.hdinhd.org/

Genes (47):
- PLLP (plasmolipin)
- PGP (phosphoglycolate phosphatase)
- SPCS2 (signal peptidase complex subunit 2)
- CERS1 (ceramide synthase 1)
- WIZ (WIZ zinc finger)
- MICOS10 (mitochondrial contact site and cristae organizing system subunit 10)
- EIF2B5 (eukaryotic translation initiation factor 2B subunit epsilon)
- ROGDI (rogdi atypical leucine zipper)
- HACD2 (3-hydroxyacyl-CoA dehydratase 2)
- PRKCB (protein kinase C beta)
- RAB3A (RAB3A, member RAS oncogene family)
- POLR1F (RNA polymerase I subunit F)
- CARS1 (cysteinyl-tRNA synthetase 1)
- CAVIN2 (caveolae associated protein 2)
- VAPA (VAMP associated protein A)
- RTN1 (reticulon 1)
- FOXK1 (forkhead box K1)
- COIL (coilin)
- LENG8 (leukocyte receptor cluster member 8)
- OTUB1 (OTU deubiquitinase, ubiquitin aldehyde binding 1)
- DNAJA2 (DnaJ heat shock protein family (Hsp40) member A2)
- PIP4K2A (phosphatidylinositol-5-phosphate 4-kinase type 2 alpha)
- BRK1 (BRICK1 subunit of SCAR/WAVE actin nucleating complex)
- PPP1R14C (protein phosphatase 1 regulatory inhibitor subunit 14C)
- H1-4 (H1.4 linker histone, cluster member)
- FKBP3 (FKBP prolyl isomerase 3)
- RAB21 (RAB21, member RAS oncogene family)
- RNF126 (ring finger protein 126)
- SLC25A11 (solute carrier family 25 member 11)
- H1-2 (H1.2 linker histone, cluster member)
- SUGT1 (SGT1 assembly cochaperone of MIS12 kinetochore complex)
- EIF4A3 (eukaryotic translation initiation factor 4A3)
- SNU13 (small nuclear ribonucleoprotein 13)
- MAPK1 (mitogen-activated protein kinase 1)
- SPATS2L (spermatogenesis associated serine rich 2 like)
- FIP1L1 (factor interacting with PAPOLA and CPSF1)
- TATDN2 (TatD DNase domain containing 2)
- PRP4K (pre-mRNA processing factor kinase PRP4K)
- RNF113A (ring finger protein 113A)
- WDR83OS (WD repeat domain 83 opposite strand)
- H1-5 (H1.5 linker histone, cluster member)
- RPH3A (rabphilin 3A)
- SLTM (SAFB like transcription modulator)
- FAF2 (Fas associated factor family member 2)
- AHCYL2 (adenosylhomocysteinase like 2)
- THUMPD1 (THUMP domain 1 NAT10 acetyltransferase adaptor)
- RBX1 (ring-box 1)
